# NPY1R knockdown 96h MCF7

Organism: Homo sapiens
Source: Enrichr library L1000 Kinase and GPCR Perturbations
Set type: genes differentially expressed after knockdown, knockout, mutation or overexpression of the named gene
Resource: https://clue.io/

Up-regulated or higher (300):
AANAT, ACADSB, ACBD4, ADAM20, AGRP, AKAP9, AMT, ANKLE2, ANKRD17, ANKS1A, ANO2, AP5S1, AP5Z1, APOO, ARHGEF12, ARHGEF2, ARL4D, ARR3, ASCL3, ATG101, ATP10A, ATP1B2, ATP6V1D, BAGE, BBS9,
BCAN, BCAP29, BMP5, BRINP2, BTN2A1, C8orf44, CA5B, CACNA1B, CACNG5, CADM1, CALML3, CAMK2A, CASP9, CCDC30, CCPG1, CDH1, CDH12, CDKL5, CEACAM4, CETN1, CFL1, CHD2, CHD5, CLCF1, CLOCK,
CMKLR1, CNR2, COG5, COX6B1, CPT2, CROCC, CSHL1, CTNNA3, CYP2C19, CYSLTR2, DCT, DDR1-DT, DDX1, DHX35, DNAH17, DNAI1, DOCK1, DSN1, DSTNP2, DYNC2I1, ECHDC3, EFR3B, EGLN2, EGOT, EIF3I,
ELL, ENOPH1, EPB41L5, EPHA3, EPS15L1, EVL, EXOC7, FAAP24, FAM182B, FARP2, FBXO24, FBXO9, FEM1C, FGF8, FHOD1, FLJ22184, FOXJ1, FYCO1, GABRB2, GARNL3, GAS6, GBF1, GCKR, GH2, GK,
GLRA2, GML, GNGT1, GRPR, GSTA3, GTF2A1, H1-1, HAND1, HDAC6, HMGCL, HOXA6, HPS1, HPS6, HTR2C, HTR5A, IBA57, IFI35, IGHA1, IL1A, IL1RN, IL25, IQCK, IQSEC3, IST1, ITPKC,
KCNA2, KCNJ1, KCNJ13, KIAA0485, KIR3DL1, KLHL28, KRT38, KTN1, LAMA1, LAMP2, LARP4B, LGALS9, LHCGR, LINC01711, LOC100131532, LOC100272228, LOC729164, LONP2, LRRC40, MAGI1, MAK, MAMLD1, MAPKAPK5-AS1, MC5R, MCCC2,
MDN1, METAP2, MGC2752, MKLN1, MMP11, MNAT1, MRPL57, MRPS18B, MS4A5, MSI1, MTREX, MUS81, MYH14, MYL10, MYO15A, MZF1, NAA11, NAB2, NDUFAB1, NDUFB7, NEUROG1, NKX3-2, NMUR1, NTRK3, NUCB2,
OCRL, OR1E1, OR2H1, OR7C1, OSBPL1A, OSGIN2, PARP4, PARVA, PAWR, PDE4C, PDHX, PER1, PEX11A, PFDN6, PGK1, PHF3, PI3, PIGG, PIK3C2A, PLAAT2, POFUT1, POLR2H, PPP6C, PPT2, PRDM13,
PRKAA2, PRKCG, PRPF31, PRR14L, PRRG4, PSMC6, PTDSS2, RAB4A, RAB4B, RANBP9, RCVRN, RDH5, REEP1, RFC1, RGS10, RGS3, RIOK3, RNF167, RNF32, ROBO3, RPA4, RPGRIP1L, RPL13, RPS13, RPS24,
RTL8A, RYR2, SAYSD1, SCCPDH, SCN11A, SEMA3G, SHPK, SHTN1, SIRT3, SLC38A10, SLC46A3, SLC4A5, SLC5A7, SLC67A1-AS, SLC6A7, SLC9A1, SMAD5, SNRNP35, SNX29, SOX3, SP4, SPG11, SPINT1, SPTLC2, SQOR,
SRGAP3, SSBP2, SSTR2, STX1A, SUB1, SYF2, SYT2, TAPT1, TAS2R7, TBL2, TCAF1, TESK2, THTPA, TLX1, TMEM14B, TMEM74B, TOB1, TOM1, TRADD, TRPM6, TSC1, TTLL5, TULP2, UBE2H, UBR2,
ULK4, UNC93A, USO1, USP2, USP32, VPS35, VPS53, VRK3, WNT2B, WNT6, ZCWPW1, ZGPAT, ZIC1, ZIM2, ZNF10, ZNF134, ZNF223, ZNF236, ZNF276, ZNF337, ZNF451, ZNF551, ZNF586, ZNF587, ZNF787

Down-regulated or lower (300):
ACKR1, ADAMTS20, ADM2, AFM, ANAPC1, AOC4P, AP2B1, APBA1, APH1A, APLNR, ARAP3, ARID4B, ARMC7, ASIP, ASXL1, ATAD2B, ATP1B4, AVL9, BAG5, BAIAP2L2, BORA, BRD4, BRF2, BTF3P11, BUB1,
C1orf159, C1orf21, CA5A, CAD, CATSPERZ, CCDC15, CCDC28B, CCL16, CDCA8, CDH20, CELSR3, CFAP43, CHAF1A, CHML, CLCA3P, CLP1, CRLF3, CSTF2, CTDNEP1, CTNNA2, CTSV, DAZAP1, DCAF15, DCLRE1A, DDX31,
DELEC1, DERL1, DGKE, DHFR, DHPS, DIAPH3, DMC1, DNAJC9, DPH5, DUS2, E2F1, EFCAB14, EFNA5, EMILIN1, EMSY, ESF1, FAM135A, FAM66D, FARSA, FCHSD2, FEN1, FIRRM, FLJ11710, FLJ13224, FOXN3,
FRG1, FSCN2, FTL, FZR1, GAMT, GGA3, GINS2, GPR137, GSTCD, GTF2A2, H2AX, H2BC11, H4C1, H4C2, H4C6, HACD3, HDGFL3, HECW1, HEYL, HIVEP1, HJURP, HNF1B, HPR, HPSE2, HROB,
HS3ST1, HSPA4, IBSP, ICAM1, IFNA17, IFRD2, IGH, IKZF2, IL12B, IL22, IL26, INHBB, INSRR, IQGAP1, ISL1, ITGB5, JAK2, KCNC2, KCND1, KCNN2, KDELR3, KHSRP, KIF1C, KIF24, KIR2DL1,
KIR3DX1, KLHL7, KNL1, KPNA2, KPNA3, KRT36, LAG3, LARGE1, LBX1, LDLR, LHX5, LILRB2, LIME1, LINC00837, LMF2, LMO7, LOC730227, LORICRIN, LRRC14, LYPLA2, LYPLA2P1, LYZL6, MAGEL2, MAP7D3, MCM4,
MCM7, MGAT4C, MGAT5, MIA2, MIF, MIS18A, MLXIPL, MOS, MRM1, MSH4, MTHFR, MTHFS, MYL3, N4BP2L1, NAA16, NAA80, NCAPH, NCAPH2, NCLN, NDC1, NDOR1, NDST4, NECTIN1, NFKB1, NFKB2,
NIN, NMRK2, NOX3, NRDE2, NRF1, NSMCE4A, NSUN7, NT5C, NTAN1, NUDT6, ONECUT1, OR1G1, OR3A1, OTULINL, PAQR4, PBX2, PCBD1, PCNA, PHLDB1, PIK3R2, PIWIL1, PIWIL2, PKD2L2, PKDREJ, PLK4,
PLPPR3, PNLIPRP1, POLD1, POLD3, POLQ, POU3F1, POU3F4, POU6F1, PPARD, PPP3CB, PRDM16, PRDM9, PRM1, PROSER1, PRRC2A, PVR, PYGO1, RAC2, RAD54B, RAVER2, RECQL4, RFC4, RFPL1, RGS2, RHCG,
RIF1, RNASEH2A, RND3, RPS16, RPS29, RPS3A, RRP1, RTEL1, SBSPON, SCAND2P, SCN5A, SEMA3E, SENP3, SENP5, SERPINA4, SH2D1A, SLC22A2, SLC30A5, SLC66A3, SLC7A1, SLC9A3, SMARCAL1, SMC4, SMG5, SMURF2,
SOX1, SP3P, SPN, SSR1, SSTR5, STK11, STMN1, SULT4A1, SUMO2, SYDE1, SYNRG, TACC3, TBKBP1, TBX4, TCOF1, TEDC2, TEX30, TFAM, TGDS, TGIF2, THAP10, TIMM23, TMED5, TMEM109, TMEM258,
TONSL, TOR1A, TRAF1, TRAM2, TROAP, TTI2, TUB, TUBA3C, UBE2I, UNC5C, UTF1, WDR76, WIZ, ZBTB5, ZCCHC10, ZDHHC3, ZFP30, ZHX3, ZNF12, ZNF200, ZNF324B, ZNF532, ZNF654, ZSCAN32, ZWINT
